# Sildenafil_NCI-H1792

Organism: Homo sapiens
Source: Harmonizome dataset Tahoe Therapeutics Tahoe 100M Perturbation Atlas
Set type: drug perturbation
Association: gene-drug perturbation associations by differential expression of gene following drug perturbation
Measurement: gene expression by RNA-seq

Sildenafil perturbation in NCI-H1792 cell line (Tahoe Therapeutics)

Increased expression (100):
ITPR1, GRB10, USP34, SDK1, CDH13, AGAP1, TRIO, CAMK1D, FN1, NAV2, HIVEP2, GPRC5A, FAM13A, GBE1, APBB2, PSD3, MTSS1, PDE4D, PCBP2, MSRB3, AKAP13, KCNMA1, DST, P4HB, RBMS3,
KDM2A, PRELID2, MACF1, DPYD, FNDC3B, SEPTIN9, ATXN1, PTK2, NEDD4L, EFNA5, GALNT18, MAML3, LRBA, HMGA2, SEC31A, RUNX1, PRKCA, MAGI2, CXCL8, UBR5, RERE, ZCCHC7, UBE2E2, FLNB, KMT2C,
TANC2, HSP90AB1, ZFAND3, OXR1, MEF2A, EXT1, ERRFI1, ASCC3, DIAPH2, ANKRD11, RICTOR, SIK3, ZEB1, PPFIBP1, UBA6, RAI14, TMTC1, LOXL2, DOCK5, CEP250, SND1, JARID2, UBR4, VPS13B, NHSL1,
AKAP12, CTNNBL1, CCNY, PIAS2, JMJD1C, HDAC9, NAV1, AKT3, FNIP1, FBN1, SRGAP1, PLOD2, NBAS, DENND1A, FMNL2, EHBP1, PICALM, LPP, MAP2K1, EIF3B, MYO1B, ABL2, TTC3, VEGFC, MCL1

Decreased expression (100):
GAPDH, TMSB10, HSPA5, HIF1A, FTL, NCOA7, CD44, CD55, MT2A, RPLP1, COXFA4L3, CSGALNACT1, EIF1, LMAN1, RPL23, IER3, HSP90B1, RPL35A, RPS19, RPL36, RPS24, OSMR, SPRED2, NPC1, RPL32,
RPL12, TPT1, RPS21, KYNU, GLCCI1, WSB1, PTGS2, BASP1, MAP3K2, RACK1, RPL34, PAPPA, NTN4, NAMPT, ZEB2, PNRC1, PTMA, GNAS, RPS6, PJA2, WDR45B, RPL28, ELL2, HLA-B, B2M,
RPS29, HEG1, CTNND1, SERPINB9, RPLP2, RPLP0, ITGB1, TNNC1, RPL38, RPL9, KCTD16, RPS16, CCNI, ARID5B, NFE2L2, IFITM3, VIM, CYP1B1, TXNRD1, SLC38A1, STAT1, EGR1, GSTP1, RPS8, UBE2B,
TFPI, SLC25A37, RPS25, S100A9, RPL17-C18orf32, LOC112694756, GLG1, RPL11, IRF2BP2, RPL27A, RAP1B, DDIT4, NME2, RPL37A, COL12A1, ANAPC5, SRGN, LOX, RPL26, RPL31, CANX, SOD2, RPS13, RPL19, MARCKS
